Set: Structural Cohesin Anchored Loops GSE126635 1
Species: Homo sapiens
Database: Enrichr library RNAseq Automatic GEO Signatures Human
Study: GSE126635
Set type: genes differentially expressed between conditions of a GEO RNA-seq study

Up-regulated or higher (250):
AADAT, ABHD2, ADAMTSL1, ADCY7, ADGRB1, ADGRL2, ADGRV1, AHR, AKR1C3, ALCAM, ALDH1A1, ALPK1, ANKRD6, AR, ARG2, ARHGAP18, ARHGAP20, ARHGAP35, ARHGEF6, ARHGEF9, ARID5B, ARNT2, ARX, ATP10D, BCOR,
BEND4, BICC1, BMP7, BPGM, BRI3BP, C12orf75, C14orf132, C3, CADM1, CAPN6, CCND2, CCNG1, CD99P1, CDK2AP1, CELSR1, CELSR2, CFAP299, CGNL1, CHD3, CHD5, CHD9, CHRDL1, CIT, CLDN1, CNTNAP2,
COBLL1, COL4A3, COL4A4, CPE, CREBBP, CRLF1, CTH, CUX1, CYP1B1, DACH1, DCLK1, DEPDC1, DIAPH1, DMKN, DSP, DTX4, DUSP16, E2F2, EEA1, EIF4E3, ENC1, EPHA3, ERMN, ESRP1, FAM111A,
FBXO25, FGF5, FHIT, FRAS1, FXYD6, GADL1, GALNT14, GASK1A, GASK1B, GDF11, GNG4, GNPTAB, GTSF1, GUCY1A2, GUCY1B1, HCK, HECTD4, HIPK2, HJURP, HMGN5, HOOK1, HOXA13, HS6ST3, HSPG2, IFT46,
IGF2R, IGFBPL1, INPPL1, ITM2C, ITPR2, ITPR3, KCND2, KCNK2, KIAA1217, KIF1A, KPNA5, LA16C-306E5.2, LANCL3, LBH, LMNA, LMO7, LRATD1, LRP1, LRRC1, LRRC37A4P, LRRC40, MACROH2A2, MAMLD1, MAN1A1, MANSC1,
MAPK4, MED14, MEIS2, MFF, MKI67, MRPL16, MSX1, MTCL2, MTUS1, MYLK, MYO10, MYO5C, NALF2, NAV1, NAV3, NCAM2, NCOR1, NEBL, NELL2, NFE2L2, NFIX, NHSL1, NIBAN1, NPY1R, NQO1,
NR5A2, NRG1, NRP1, NSG1, OSMR, PAK3, PALM2AKAP2, PCDH11X, PCDH19, PCK2, PDGFRA, PDP1, PEAK1, PIR, PLD5, PLEKHG1, PLP2, PLXDC2, PLXNC1, PPFIA2, PPIP5K1, PPM1H, PPP1R14C, PPP2R2C, PPP3CA,
PRIMA1, PRLR, PRRG1, PRSS35, PTCH1, PTPRJ, PYGL, RAB3B, RAD51D, RASGRP1, RFTN1, RNF150, RORA, RP11-392E22.9, RPS6KA6, RWDD1, SAMD12, SEC16A, SEPTIN3, SETD7, SFRP1, SH3BGRL, SH3PXD2B, SHTN1, SLC16A14,
SLC1A1, SLC1A4, SLC24A1, SLC7A11, SLFN11, SLIT2, SMARCA2, SNTB1, SNX13, SORL1, SOS1, SOX21, SPTBN1, SPTBN2, SRPX2, STAG1, STEAP1, STEAP2, STX18, STX3, STXBP2, STYK1, SULF2, SYNJ2, SYT11,
SZT2, TAL1, TANC2, TBC1D16, TC2N, TCF4, TENM4, TET2, TLCD4, TMEM178B, TMOD2, TNMD, TNRC18, TRHDE, TRIM9, TTC28, TUBA4A, UBE2QL1, UBE3A, UTRN, WNT5A, WWC3, WWTR1, ZNF185, ZUP1

Down-regulated or lower (250):
RESF1, ILRUN, HHLA1, FREM2, BNC2, TFPI, ELAPOR2, VIM, OLFM3, FABP5, ZNF43, PLTP, OLFML3, CCN1, KITLG, ADA2, ZIK1, LRRK1, CT45A3, ZFP90, HYAL1, FABP5P7, SERTAD4, RNF125, DSE,
RHOB, GSTP1, PPP2R2B, DHRS2, PCDHB2, LTBP1, SLC1A6, BMP2, MEIOB, PNPT1, STS, ABHD12B, SEPHS2, MPZ, COL24A1, GPSM3, FLVCR2, NAP1L3, PCDH7, CDH3, SLC35F1, LAMC3, PLCD1, ST6GAL1, KCNH5,
TBX18, ST8SIA4, ZSCAN18, HHLA2, PTGER3, FOLH1, PCSK9, PCDHB10, CHN1, CELF2, ZNF844, SYT6, ZFP42, NOL6, NELL1, IFI16, RTL8A, MAOA, SLC44A3-AS1, SCGB3A2, IGSF1, ZNF518B, GABRA5, ATP5MC1, RIMS2,
C1R, ATXN3, HCLS1, ACSL3, EPHA7, PRTG, EFNB1, NTN1, PRAME, MSL3B, GFRA1, IGDCC3, TMEM35A, GRIA2, RP11-807H22.6, SLC19A3, ELFN2, ACTL8, ZNF121, CSRNP3, SPARC, PPP1R3B, TIGD7, IFITM1, VAT1,
PCDHB3, APOE, AC007326.1, KIAA1210, RAB36, RTL8B, ZNF257, SLC12A3, MYBPC1, TRIM71, TSSC2, MAP2, GREB1, BUD23, TCEAL9, FASTKD2, CD24, PXDN, CALB1, GLDC, APOBEC3C, RBM20, KRT8, H2AJ, CNTN1,
ADAMTSL4, APOC1, CNTNAP5, CSMD1, LGALSL, NR6A1, MKRN3, C13orf42, NTN4, S100A6, GALNT5, DNMT3L, RND2, ATAD3B, CHST2, KLF4, TXNIP, COL5A2, MAP1LC3C, LRATD2, ZNF841, ARHGAP6, C12orf76, IGSF11, PHKA1,
LMO3, ZNF788P, CFAP95, TAFA4, PCDH17, CHFR, EDIL3, ZNF676, TMSB4X, CHI3L2, PI15, CILP, EMP1, DNAL1, TTYH1, LPAR3, ARHGEF15, PGR, CXXC4, LONRF3, PROM1, PLAAT5, ZNF486, TPTEP1, NES,
ZNF850, PCDHB5, TIAM1, SLITRK2, MET, ZNF208, MPDZ, MFAP2, ANGPTL2, GSTM3, EEIG2, EFNB2, IL6R, TUNAR, ZNF606, CTSC, TUBB4A, GABRP, PCDHB13, AMBN, ZNF274, ABCB8, ANXA1, CT45A1, SPSB4,
CHPT1, LAMB1, PCDHB8, ZNF729, LIN28A, GPM6B, RBP1, ZNF90, ARHGAP36, TMEM47, STAC, ZNF578, BTLA, ZDHHC2, LEPR, NLRP2, DLC1, CPED1, DPYSL3, HCFC1, ITGAL, OLFM1, NAA38, FUCA2, MYOF,
GRIK2, PIK3AP1, CD44, FZD10, F3, ADGRL3, ETS1, CD36, FOXP2, TKTL1, ARHGAP4, RAMP2, MX1, SVIL, ZIC3, PYROXD2, FUT8, ZNF793, WDR72, RABL3, ALDH1A2, CACNA1B, SNX19, HOXC11, TAFA5
